CPC004 HA1E 24H-sb 218078-10.0
Homo sapiens, Enrichr library LINCS L1000 Chem Pert

Set type: genes differentially expressed after treatment with a drug or compound
Resource: https://clue.io/

Up-regulated or higher (102):
- ABCA5 (ATP binding cassette subfamily A member 5)
- ABCA6 (ATP binding cassette subfamily A member 6)
- ALX3 (ALX homeobox 3)
- ANK2 (ankyrin 2)
- ANO1 (anoctamin 1)
- ANO2 (anoctamin 2)
- ANXA11 (annexin A11)
- AP2S1 (adaptor related protein complex 2 subunit sigma 1)
- APOE (apolipoprotein E)
- AQP1 (aquaporin 1 (Colton blood group))
- ARL4A (ARF like GTPase 4A)
- ASB4 (ankyrin repeat and SOCS box containing 4)
- ATG9A (autophagy related 9A)
- ATP2B2 (ATPase plasma membrane Ca2+ transporting 2)
- ATXN10 (ataxin 10)
- BAHCC1 (BAH domain and coiled-coil containing 1)
- BDH2 (3-hydroxybutyrate dehydrogenase 2)
- BHLHE40 (basic helix-loop-helix family member e40)
- BMP3 (bone morphogenetic protein 3)
- BPESC1 (blepharophimosis, epicanthus inversus and ptosis candidate 1)
- BSPRY (B-box and SPRY domain containing)
- BTF3P11 (basic transcription factor 3 pseudogene 11)
- CA4 (carbonic anhydrase 4)
- CACNB2 (calcium voltage-gated channel auxiliary subunit beta 2)
- CAV1 (caveolin 1)
- CAV2 (caveolin 2)
- CCL25 (C-C motif chemokine ligand 25)
- CDK10 (cyclin dependent kinase 10)
- CDK4 (cyclin dependent kinase 4)
- CDKN1B (cyclin dependent kinase inhibitor 1B)
- CDT1 (chromatin licensing and DNA replication factor 1)
- CGGBP1 (CGG triplet repeat binding protein 1)
- CHMP6 (charged multivesicular body protein 6)
- CNTNAP2 (contactin associated protein 2)
- CPNE6 (copine 6)
- CREB3L1 (cAMP responsive element binding protein 3 like 1)
- DCAF6 (DDB1 and CUL4 associated factor 6)
- DDIT4 (DNA damage inducible transcript 4)
- DICER1 (dicer 1, ribonuclease III)
- DMD (dystrophin)
- DNAJB4 (DnaJ heat shock protein family (Hsp40) member B4)
- DNAJC24 (DnaJ heat shock protein family (Hsp40) member C24)
- DTNB (dystrobrevin beta)
- DYNC1I1 (dynein cytoplasmic 1 intermediate chain 1)
- EIF5B (eukaryotic translation initiation factor 5B)
- ESR1 (estrogen receptor 1)
- FAM149B1 (family with sequence similarity 149 member B1)
- FOXC2 (forkhead box C2)
- GFAP (glial fibrillary acidic protein)
- GUCY1B1 (guanylate cyclase 1 soluble subunit beta 1)
- GYS1 (glycogen synthase 1)
- HDAC6 (histone deacetylase 6)
- HMGA2 (high mobility group AT-hook 2)
- HSPH1 (heat shock protein family H (Hsp110) member 1)
- IL21R (interleukin 21 receptor)
- IMPG1 (interphotoreceptor matrix proteoglycan 1)
- INVS (inversin)
- ITCH (itchy E3 ubiquitin protein ligase)
- ITGA2B (integrin subunit alpha 2b)
- JPT2 (Jupiter microtubule associated homolog 2)
- KCND3 (potassium voltage-gated channel subfamily D member 3)
- LAMA2 (laminin subunit alpha 2)
- LAMB1 (laminin subunit beta 1)
- LEPR (leptin receptor)
- LILRB3 (leukocyte immunoglobulin like receptor B3)
- LINC01565 (long independently transcribed non-coding RNA 1565)
- LMO4 (LIM domain only 4)
- MAB21L1 (mab-21 like 1)
- MELK (maternal embryonic leucine zipper kinase)
- MVB12B (multivesicular body subunit 12B)
- NHLRC2 (NHL repeat containing 2)
- NIPSNAP1 (nipsnap homolog 1)
- NRF1 (nuclear respiratory factor 1)
- OAT (ornithine aminotransferase)
- OSGIN1 (oxidative stress induced growth inhibitor 1)
- PHKB (phosphorylase kinase regulatory subunit beta)
- PRLH (prolactin releasing hormone)
- PUS7L (pseudouridine synthase 7 like)
- RPL18 (ribosomal protein L18)
- SEC22B (SEC22 homolog B, vesicle trafficking protein)
- SF1 (splicing factor 1)
- SH3BP5 (SH3 domain binding protein 5)
- SLC3A2 (solute carrier family 3 member 2)
- SMC1A (structural maintenance of chromosomes 1A)
- SYK (spleen associated tyrosine kinase)
- TNPO2 (transportin 2)
- UBE2C (ubiquitin conjugating enzyme E2 C)
- UBQLN2 (ubiquilin 2)
- URI1 (URI1 prefoldin like chaperone)
- UTP14A (UTP14A small subunit processome component)
- ZNF783 (zinc finger protein 783)
- ZNF787 (zinc finger protein 787)
- ZNF79 (zinc finger protein 79)
- ZNF821 (zinc finger protein 821)
- ZNF83 (zinc finger protein 83)
- ZNHIT2 (zinc finger HIT-type containing 2)
- ZNHIT3 (zinc finger HIT-type containing 3)
- ZNHIT6 (zinc finger HIT-type containing 6)
- ZSCAN12 (zinc finger and SCAN domain containing 12)
- ZSCAN16 (zinc finger and SCAN domain containing 16)
- ZYX (zyxin)
- ZZEF1 (zinc finger ZZ-type and EF-hand domain containing 1)

Down-regulated or lower (169):
ABCB6, ABCC3, ABCG1, ABI2, ACOX1, ACTN2, ADCK2, ADCY2, AKT1, ALDH6A1, AMOT, AMZ2, ANAPC5, ANK1, ANKRD26, AP3D1, APIP, APOBEC3A, ARHGAP22, ARHGAP28, ARHGAP33, ASPH, ATF7IP, ATP2C1, ATP6V0A1,
ATP6V0A2, ATXN2L, BAZ2A, BCLAF1, BIRC2, BLNK, BLOC1S1, BUB1, C6orf47, CA12, CALM1, CALU, CASQ2, CCKAR, CCT8L2, CCZ1, CD55, CD7, CDC42EP1, CDIP1, CDKL3, CDKN2D, CEP72, CETN2, CHD3,
CHML, CHRDL1, CHST5, CILP, CIZ1, CLTA, COCH, COLEC11, COPZ2, COQ8A, CPA2, CRBN, CREB1, CREM, CSPG4, CTNNA1, CUL5, CYP1A2, CYP4F11, DAPK1, DBH, DBR1, DCAF8, DDAH1, DECR1,
DEFB1, DENND4B, DENR, DHRS12, DKK3, DNAH3, DRD1, DTX2, EDN2, EFNB1, EGFR, EIF3M, EIF5A, ELOC, EPAS1, ETV2, EVA1B, FASTKD1, FEZ2, FGF12, FLAD1, FNDC3B, FNDC4, GAB2, GABBR2,
GALNT10, GAPDH, GCAT, GHR, GNAI3, GORASP2, GRM1, GRN, GTF2E2, GTF2H3, GYG2, HBB, HECA, HESX1, HRH3, HSP90AA1, HTT, IL17RC, IL27RA, KCTD5, KIFBP, LARP1, LINC03124, LMF2, LOXL1,
LRRC15, MAPKAPK5-AS1, MARCKS, MKNK1, MYO10, NAXD, NET1, NIBAN1, NKAPD1, NOTCH1, NPR2, NR3C1, NRIP1, NUP133, NUS1P3, OSER1, PHKG2, PKP3, PLEKHJ1, POP4, POU3F2, PPIB, PPID, PRR5, PSMD9,
PTPN13, PYY, RAB17, RADX, RECK, RETREG2, SLC5A6, SNHG20, SSBP2, STIMATE, TCAF1, TMED10, TMEM109, TP53BP1, TRIM2, TWF2, TXLNA, VCL, ZNF132
